Indacaterol (maleate)_SNU-423
Homo sapiens, Harmonizome dataset Tahoe Therapeutics Tahoe 100M Perturbation Atlas

Indacaterol (maleate) perturbation in SNU-423 cell line (Tahoe Therapeutics)

Set type: drug perturbation
Association: gene-drug perturbation associations by differential expression of gene following drug perturbation
Measurement: gene expression by RNA-seq

Increased expression (100):
- NAMPT (nicotinamide phosphoribosyltransferase)
- ELL2 (elongation factor for RNA polymerase II 2)
- B2M (beta-2-microglobulin)
- UGCG (UDP-glucose ceramide glucosyltransferase)
- RB1CC1 (RB1 inducible coiled-coil 1)
- HIF1A (hypoxia inducible factor 1 subunit alpha)
- OGA (O-GlcNAcase)
- FMNL2 (formin like 2)
- ADM (adrenomedullin)
- GOLGA4 (golgin A4)
- IGFN1 (immunoglobulin like and fibronectin type III domain containing 1)
- JMJD1C (jumonji domain containing 1C)
- ANLN (anillin, actin binding protein)
- ARRDC3 (arrestin domain containing 3)
- ATP13A3 (ATPase 13A3)
- SPAG9 (sperm associated antigen 9)
- UBA6 (ubiquitin like modifier activating enzyme 6)
- FNIP1 (folliculin interacting protein 1)
- SOD2 (superoxide dismutase 2)
- STAT3 (signal transducer and activator of transcription 3)
- TOP2A (DNA topoisomerase II alpha)
- NGLY1 (N-glycanase 1)
- FHIP1A (FHF complex subunit HOOK interacting protein 1A)
- MXI1 (MAX interactor 1, dimerization protein)
- P4HA1 (prolyl 4-hydroxylase subunit alpha 1)
- CADM1 (cell adhesion molecule 1)
- BCLAF1 (BCL2 associated transcription factor 1)
- ESYT2 (extended synaptotagmin 2)
- CCNL1 (cyclin L1)
- PHIP (PHIP subunit of CUL4-Ring ligase complex)
- HIVEP2 (HIVEP zinc finger 2)
- SPSB1 (splA/ryanodine receptor domain and SOCS box containing 1)
- CDK19 (cyclin dependent kinase 19)
- STC1 (stanniocalcin 1)
- PCBP3 (poly(rC) binding protein 3)
- VEGFA (vascular endothelial growth factor A)
- SDC4 (syndecan 4)
- SUCO (SUN domain containing ossification factor)
- HELZ (helicase with zinc finger)
- DSCAM (DS cell adhesion molecule)
- MAP2K1 (mitogen-activated protein kinase kinase 1)
- TENT5A (terminal nucleotidyltransferase 5A)
- RBPJ (recombination signal binding protein for immunoglobulin kappa J region)
- USP47 (ubiquitin specific peptidase 47)
- RAB8B (RAB8B, member RAS oncogene family)
- MMP12 (matrix metallopeptidase 12)
- SNX9 (sorting nexin 9)
- YTHDC1 (YTH N6-methyladenosine RNA binding protein C1)
- MSN (moesin)
- RAB6A (RAB6A, member RAS oncogene family)
- TMEM41B (transmembrane protein 41B)
- TAF15 (TATA-box binding protein associated factor 15)
- FNDC3B (fibronectin type III domain containing 3B)
- ETS1 (ETS proto-oncogene 1, transcription factor)
- SMG1 (SMG1 nonsense mediated mRNA decay associated PI3K related kinase)
- RAP1B (RAP1B, member of RAS oncogene family)
- MYOF (myoferlin)
- PRKRIP1 (PRKR interacting protein 1)
- ESCO1 (establishment of sister chromatid cohesion N-acetyltransferase 1)
- TRPM7 (transient receptor potential cation channel subfamily M member 7)
- AKAP12 (A-kinase anchoring protein 12)
- PIAS1 (protein inhibitor of activated STAT 1)
- WTAP (WT1 associated protein)
- RASA2 (RAS p21 protein activator 2)
- WDR45B (WD repeat domain 45B)
- CACUL1 (CDK2 associated cullin domain 1)
- COPA (coat protein complex I subunit alpha)
- AMPD3 (adenosine monophosphate deaminase 3)
- PTBP3 (polypyrimidine tract binding protein 3)
- ABCA5 (ATP binding cassette subfamily A member 5)
- UBE2H (ubiquitin conjugating enzyme E2 H)
- NPEPPS (aminopeptidase puromycin sensitive)
- ETNK1 (ethanolamine kinase 1)
- PCBP2 (poly(rC) binding protein 2)
- ATP2B1 (ATPase plasma membrane Ca2+ transporting 1)
- NRIP1 (nuclear receptor interacting protein 1)
- ANKRD10 (ankyrin repeat domain 10)
- DOCK5 (dedicator of cytokinesis 5)
- SEC23A (SEC23 homolog A, COPII component)
- BNIP3 (BCL2 interacting protein 3)
- AMN1 (antagonist of mitotic exit network 1 homolog)
- GRIN2A (glutamate ionotropic receptor NMDA type subunit 2A)
- RAI1 (retinoic acid induced 1)
- CHD1 (chromodomain helicase DNA binding protein 1)
- CEP250 (centrosomal protein 250)
- PAG1 (phosphoprotein membrane anchor with glycosphingolipid microdomains 1)
- KMT2E (lysine methyltransferase 2E (inactive))
- ERO1A (endoplasmic reticulum oxidoreductase 1 alpha)
- NT5C2 (5'-nucleotidase, cytosolic II)
- EPS8 (EGFR pathway substrate 8, signaling adaptor)
- XPO1 (exportin 1)
- PDK3 (pyruvate dehydrogenase kinase 3)
- RTN4 (reticulon 4)
- TRA2A (transformer 2 alpha homolog)
- MARCHF6 (membrane associated ring-CH-type finger 6)
- SNX13 (sorting nexin 13)
- HERC4 (HECT and RLD domain containing E3 ubiquitin protein ligase 4)
- EIF2AK3 (eukaryotic translation initiation factor 2 alpha kinase 3)
- RBM39 (RNA binding motif protein 39)
- TLE1 (TLE family member 1, transcriptional corepressor)

Decreased expression (100):
- FN1 (fibronectin 1)
- VIM (vimentin)
- GLIS3 (GLIS family zinc finger 3)
- FRMD4A (FERM domain containing 4A)
- IQCJ-SCHIP1 (IQCJ-SCHIP1 readthrough)
- BICC1 (BicC family RNA binding protein 1)
- CD44 (CD44 molecule (IN blood group))
- GAPDH (glyceraldehyde-3-phosphate dehydrogenase)
- EXT1 (exostosin glycosyltransferase 1)
- DCBLD2 (discoidin, CUB and LCCL domain containing 2)
- COL6A3 (collagen type VI alpha 3 chain)
- HMGA2 (high mobility group AT-hook 2)
- MARCKS (myristoylated alanine rich protein kinase C substrate)
- HLA-B (major histocompatibility complex, class I, B)
- SERPINE1 (serpin family E member 1)
- HSPA5 (heat shock protein family A (Hsp70) member 5)
- ANXA2 (annexin A2)
- TPT1 (tumor protein, translationally-controlled 1)
- IMMP2L (inner mitochondrial membrane peptidase subunit 2)
- TGFBI (transforming growth factor beta induced)
- TMSB10 (thymosin beta 10)
- THBS1 (thrombospondin 1)
- NAV1 (neuron navigator 1)
- RPS24 (ribosomal protein S24)
- AHNAK (AHNAK nucleoprotein)
- TPM1 (tropomyosin 1)
- RNF213 (ring finger protein 213)
- TNS3 (tensin 3)
- CDH13 (cadherin 13)
- PTPRK (protein tyrosine phosphatase receptor type K)
- ZMYND8 (zinc finger MYND-type containing 8)
- LOC112694756 (uncharaterized LOC112694756)
- ATRX (ATRX chromatin remodeler)
- RAD51B (RAD51 paralog B)
- VCL (vinculin)
- HSP90B1 (heat shock protein 90 beta family member 1)
- RPS6 (ribosomal protein S6)
- RIGI (RNA sensor RIG-I)
- ACTG1 (actin gamma 1)
- SMAD3 (SMAD family member 3)
- NHS (NHS actin remodeling regulator)
- AGAP1 (ArfGAP with GTPase domain, ankyrin repeat and PH domain 1)
- ZBTB20 (zinc finger and BTB domain containing 20)
- FTH1 (ferritin heavy chain 1)
- MAGI2 (membrane associated guanylate kinase, WW and PDZ domain containing 2)
- ITGA3 (integrin subunit alpha 3)
- PARP14 (poly(ADP-ribose) polymerase family member 14)
- NAP1L1 (nucleosome assembly protein 1 like 1)
- TUBB (tubulin beta class I)
- TRIO (trio Rho guanine nucleotide exchange factor)
- RPL23 (ribosomal protein L23)
- IL1RAPL1 (interleukin 1 receptor accessory protein like 1)
- RRBP1 (ribosome binding protein 1)
- DST (dystonin)
- RAI14 (retinoic acid induced 14)
- RPL35A (ribosomal protein L35a)
- PSD3 (pleckstrin and Sec7 domain containing 3)
- CTSD (cathepsin D)
- LDHA (lactate dehydrogenase A)
- SFRP1 (secreted frizzled related protein 1)
- PAPPA (pappalysin 1)
- TPM4 (tropomyosin 4)
- EGFR (epidermal growth factor receptor)
- ASPH (aspartate beta-hydroxylase)
- IFIT3 (interferon induced protein with tetratricopeptide repeats 3)
- DIAPH2 (diaphanous related formin 2)
- FLNA (filamin A)
- RPL26 (ribosomal protein L26)
- ATXN1 (ataxin 1)
- TANC2 (tetratricopeptide repeat, ankyrin repeat and coiled-coil containing 2)
- CANX (calnexin)
- LPP (LIM domain containing preferred translocation partner in lipoma)
- IFIT2 (interferon induced protein with tetratricopeptide repeats 2)
- RPS8 (ribosomal protein S8)
- COL5A1 (collagen type V alpha 1 chain)
- RPLP1 (ribosomal protein lateral stalk subunit P1)
- EEF1A1 (eukaryotic translation elongation factor 1 alpha 1)
- FRMD5 (FERM domain containing 5)
- GNAS (GNAS complex locus)
- RACK1 (receptor for activated C kinase 1)
- RPS4X (ribosomal protein S4 X-linked)
- SVIL (supervillin)
- UTRN (utrophin)
- HLA-E (major histocompatibility complex, class I, E)
- RPL11 (ribosomal protein L11)
- SQSTM1 (sequestosome 1)
- SMYD3 (SET and MYND domain containing 3)
- EXOC4 (exocyst complex component 4)
- MX1 (MX dynamin like GTPase 1)
- ENO1 (enolase 1)
- C6orf62 (chromosome 6 open reading frame 62)
- DPYD (dihydropyrimidine dehydrogenase)
- VCAN (versican)
- FAM20C (FAM20C golgi associated secretory pathway kinase)
- CASK (calcium/calmodulin dependent serine protein kinase)
- EDIL3 (EGF like and discoidin domains 3)
- QKI (QKI, KH domain containing RNA binding)
- HLA-A (major histocompatibility complex, class I, A)
- ARID1B (AT-rich interaction domain 1B)
- MAML2 (mastermind like transcriptional coactivator 2)
